Organism: Homo sapiens
Source: Harmonizome dataset CM4AI KOLF21J CRISPRi Gene Perturbation Atlas
Set type: gene perturbation
Association: gene-gene perturbation associations by differential expression of gene A following perturbation of gene B
Measurement: gene expression by RNA-seq

Increased expression (288):
PDILT MUC6 RAX TM4SF5 TMEM151A CNTNAP4 ZBTB42 ADTRP OR2AG2 GJB4 SIGLEC7 RSPO1 TLX2 BTC HCRTR1 CFHR3 GJA9 GJA4 GPR75 AGTR1 CD93 SRMS EGFLAM CHADL VWA5B2
SLC46A1 BSND STAG3 FCRL5 LOC105378220 EPHB3 SOST MEIG1 PSD2 PRG2 AMPD1 ISLR2 CLEC2B SPINT4 ICAM2 DKK2 CRYAA PGBD4 MYOM2 OTUD6A ADGB ADAMTSL5 KCNE4 PHYHIPL NEUROG2
S100A5 NPIPA7 PTK6 B3GNT8 VSX1 ASCL5 ZNF99 LOC124900192 CBLIF TTLL13 ANGPTL8 H2BC1 TMOD4 SPI1 HTRA4 TBC1D3B RSPH4A ADRB1 PROZ C10orf53 RTL5 TERB1 LRTM3 SPMIP7 SPMIP9
LOC114841035 TEKTL1 PNMA6F PRRT1B GREP1 H3C14 MEIOSIN GSTT4 DEUP1 OR52E5 KCND3 MC1R SH3TC2 NHLRC1 IL5 DMBX1 LRIT3 CD79A AMBN ERVFRD-1 VIT ARL5C IL36G MYOC GJD2
ZNF705D HTR3E ABCA8 NDP CSF2 LTK GDF7 LRRC71 PGA5 PTCHD3 SBSN CCR8 CPED1 ABCA10 LRTM2 ZNF541 SERPINB10 FATE1 MAMDC4 C11orf91 HHLA2 KAZALD1 SCT GLT1D1 DNAH12
SDS PTGDR CSF3R ECM1 CALML6 OXGR1 PRSS54 ERMN PYHIN1 CABP7 GNA15 TPSB2 PKDREJ SCNN1D SIGLEC15 SIGLEC14 GSTA1 SEL1L2 NBPF20 TSPAN19 ERVV-1 SLC17A1 GOLGA8K KCNV1 CHIT1
CPA2 BECN2 CAGE1 APBB1IP ISL2 ASTL FOXS1 SPATA9 CHRNA1 LRRC15 GOLGA8T POTEI OR2H1 ADRA1B ITPKA SLCO1C1 CD8A CD8B ANXA8 NAT16 CD80 FCAR PGM5 OPN1SW TGM1
GREM1 SSX3 RERGL CHRM4 PF4V1 PPP1R3G TNMD NLRP1 GPAT3 SIPA1L3 DPAGT1 SULT1C4 FA2H RUNDC3B SPICE1 TSEN15 SEH1L GNB2 RBBP8NL HTR4 ETV7 EPHX4 KAZN TMEM163 L3HYPDH
CDC42EP3 SOX10 CALHM2 GRIN3A GBX2 HSPB2 ATP8B4 IGSF10 CBLN1 RGPD1 TMEM196 MAP3K4-AS1 C19orf44 PDPN HTR1E TOLLIP TASOR2 TEKTIP1 TSHZ1 ZKSCAN5 DEPDC1B ASF1A HDAC7 BTG3 USP6
AGPAT2 ITM2B WRNIP1 CMTM4 WDR91 ARFGAP2 CAPN14 GMEB2 PPP1R18 MLH3 B3GALT1 ZNF217 MSH3 PEA15 CREBRF ANKRD13B TEAD3 SDC2 PLBD1 ZNF845 RAMP1 PDGFRL TPO PRKAR1B P4HA1
COQ6 APLP2 ZNF165 MCOLN2 PMVK VPS45 ATP6V0A4 ZNF121 LOXL2 PRDX4 HIGD2A GTF2IRD2 NECAB2 RPS27L TMEM184B CBY1 PIAS1 HIP1 BAALC THRB SREBF1 NOL9 FGD3 CLPSL1 STARD3
CDO1 RPL8 CAVIN1 ABHD16A SAR1B GRB14 TRAPPC5 ME1 ZNF141 PEX6 INKA2 COMMD5 ZNF573

Decreased expression (154):
ADAMTS8, MFNG, FMO1, SOX7, PCDHA4, CRIPTO3, C11orf42, ODAD1, QARS1, OR10AG1, CA9, GNAT2, ARRDC2, C8orf74, RPH3A, CFAP54, PRSS22, HTR6, ANGPTL4, H4C1, SNTN, SLITRK1, GPR22, FNDC7, LMO2,
ARHGAP15, GLIPR1L2, CCDC121, APOBEC3H, CCR6, IRF8, SLC7A14, DPF3, ALK, CD160, PKD1L1, SLC25A41, CARMIL3, SLC22A24, RNF112, MB, MAB21L1, PRH2, SLC31A2, PAGE4, ADAM12, CFAP61, KLF1, C8orf88, RIOX2,
FKBP15, ANGPT4, PCCB, IRAK1BP1, RAB3GAP2, STRN4, CCDC196, TAF6L, AGBL2, ACLY, NCAM1, RACK1, MATN1, MARCHF5, EXTL3, TENM4, KLHDC2, FRAS1, NPAS3, ATP5MC3, CCDC124, ITFG2, TCL1B, PPP1R3E, ANKFN1,
OPLAH, DDX5, MRO, CFAP70, ATP13A2, ZNF609, CASZ1, SETD9, POU2AF3, GPANK1, PLAC8, ERICH5, HERC5, PIGL, SMYD4, PLXNA4, SIAH3, VMAC, FMO3, IGSF23, TPTE2, SPN, FBXO15, CHRNA9, ZNF319,
SIAE, CNTN5, MAT1A, KCNIP2, NR2C2, CLDN12, CDH26, GPA33, CSF1, NUTM1, HIF1A, MYO3B, CFLAR, TRIM69, LUC7L2, YAE1, PCOLCE, KMT5A, HIVEP1, G3BP2, MVK, MATN2, ADH5, TAC3, DHRS1,
NAPRT, MIOS, ZFYVE21, NDUFC1, MARCHF1, DHCR24, CHERP, MAP3K11, SLC25A25, TMEM245, EEF1AKMT2, PCDHGA10, IST1, PRKAG2, DNAJB5, EPB41, SETMAR, BRINP1, FAM199X, MLXIP, ORC5, ANKRD18B, ELP5, OGA, FUT4,
TTYH1, BLVRB, EPS8L2, PSTK

Gene list: EDEM2
ER degradation enhancer, mannosidase alpha-like 2. In the endoplasmic reticulum (ER), misfolded proteins are retrotranslocated to the cytosol and degraded by the proteasome in a process known as ER-associated degradation (ERAD). EDEM2 belongs to a family of proteins involved in ERAD of glycoproteins (Mast et al., 2005 [PubMed 15537790]).[supplied by OMIM, Mar 2008] (NCBI Entrez Gene Database, 55741)
